naltrexone-2047
Homo sapiens, Harmonizome dataset CMAP Signatures of Differentially Expressed Genes for Small Molecules

Set type: small molecule perturbation
Association: gene-small molecule associations by differential expression of gene following small molecule perturbation
Measurement: gene expression by microarray

Increased expression (100):
LRRC37A3, EGR2, ULK2, SMARCA1, GRAMD4, LRFN3, TRMO, RBM19, DXO, PRKAR2A, ARAP1, SMG1, RABGAP1, HOMER3, HEG1, PHF20L1, APOL2, RAPGEF5, RHOBTB3, S1PR1, IVD, GIT1, HOXB5, SMAD5, ZNF444,
LDAF1, ZNF286A, CILK1, NCKIPSD, ITGA2B, ESRRG, HLA-DOA, BCKDHB, TLN2, RHOT2, NPFFR1, PPFIBP1, ATP10A, AFG2B, CACNA1I, EMC3, NAB2, RALB, NEK1, CORO2A, SLC5A2, LIN7B, KDM5A, HMGN5, MXD4,
SH3BP2, TBC1D22A, ST6GALNAC4, ANXA10, DTX2P1-UPK3BP1-PMS2P11, GM2A, EIF2S2, GLYR1, TGFB3, LOC202181, TGFA, MYL4, FER, MTAP, ALDH3B1, FAM184A, IQSEC2, SPATS2L, NAA38, BCORL1, PTPN21, GLP1R, INPP4A, UPF1, THEMIS2,
FOXA2, KIFC3, TRIM23, SLC35C1, CORO1A, PDCD4, SCD, MBTPS2, DHRS2, TLK1, H4C4, TXLNG, DHODH, ZFP30, ABR, SCAPER, KDM4C, BIN1, LAMP1, CARD8, SLC7A11, MCTP1, H4C5, MED28, TEX261

Decreased expression (99):
TBC1D12 LOC730101 TSKU TMA16 C1QTNF1 MOSPD3 PRR15L INPPL1 NCS1 OGFRL1 ENTPD5 ACTMAP MITF MPC1 MFSD11 PITPNM1 RFWD3 CWC25 TEAD3 FPGS FBXW12 CLK3 WDR76 ZNF211 TRPC4AP
SPEG CST4 MATN3 NAGPA PLCD1 RAB8B POMT2 ZNF8 CCDC85C GBX2 SLC37A1 SEC61A2 GNA12 GPATCH2L ABTB2 COMMD10 TPRA1 CLCN5 DDIT3 CLDN1 METTL25B TTBK2 MON1B MAP3K20 NUBP2
AKR1B1 PIM2 HOXC13 KIF13B TMCC2 TM7SF2 PAFAH1B2 EVPL NT5M SPSB1 UGGT2 SEMA3A FURIN IPPK POMT1 STK16 POLR3D TAF15 PDZK1 SLC12A8 EMP3 BMP15 PGS1 MAP4K2 GLDC
DYRK3 ARRB2 MUM1 POLR1B TNRC6B CLIP2 ISYNA1 MACROH2A2 LYPLA2P1 RELB B3GNT3 KRT86 TUBA3C PEX26 CNGB3 TRIM45 DNAL4 SEMA4D TPMT EXO1 ZNF580 TESK1 TRAPPC6A PPP4R3B
